# Dinaciclib_Hs 766T

Organism: Homo sapiens
Source: Harmonizome dataset Tahoe Therapeutics Tahoe 100M Perturbation Atlas
Set type: drug perturbation
Association: gene-drug perturbation associations by differential expression of gene following drug perturbation
Measurement: gene expression by RNA-seq

Dinaciclib perturbation in Hs 766T cell line (Tahoe Therapeutics)

Increased expression (100):
TIMP3, POTEF, HSP90AA1, FTH1, PTMA, TPT1, YBX1, TMSB4X, RPL11, YWHAB, RPS6, RPLP2, FLNA, RPS21, RPS4X, MYH9, HSPD1, RPLP1, RPS8, CLU, RPL19, B2M, HSP90AB1, KRT14, TMSB10,
HNRNPA2B1, NUCKS1, RPS19, KRT18, KRT17, CALM2, RPL35A, LMNA, RPS12, RANBP1, EEF2, PSMA7, S100A10, HLA-B, RPL12, PLEC, RPL23, RPS24, TPM3, GNAS, RPS13, DEK, SH3BGRL3, RPL35, RPL8,
VPS72, ATP5F1E, RPL26, RPL37, FTL, CAV1, ZC3H3, CCT5, ACTG1, RPS3, RPS25, RPLP0, RPL34, RPS27A, IFITM3, S100A6, CSDE1, RPL37A, RPL31, CCND1, IGFBP6, HMGB1, HDGF, RPL13A, RPS17,
UQCRB, HMGA1, RPS20, CALM1, MDK, CNRIP1, RPS23, KHDRBS1, KRT5, PFN1, SET, CACNG2, SYPL1, S100A11, RPL9, COX4I1, RPL36, TPM2, SARM1, RPS11, KRT8, PA2G4, HMGN2, RPS14, CCT6A

Decreased expression (100):
- NDRG1 (N-myc downstream regulated 1)
- MTSS1 (MTSS I-BAR domain containing 1)
- FLNB (filamin B)
- TRIO (trio Rho guanine nucleotide exchange factor)
- MEF2A (myocyte enhancer factor 2A)
- MYOF (myoferlin)
- NAMPT (nicotinamide phosphoribosyltransferase)
- RICTOR (RPTOR independent companion of MTOR complex 2)
- ITCH (itchy E3 ubiquitin protein ligase)
- IL1RAPL1 (interleukin 1 receptor accessory protein like 1)
- RBM39 (RNA binding motif protein 39)
- KIAA1217 (KIAA1217)
- FNDC3B (fibronectin type III domain containing 3B)
- FOXO1 (forkhead box O1)
- ESYT2 (extended synaptotagmin 2)
- PTK2 (protein tyrosine kinase 2)
- KMT2E (lysine methyltransferase 2E (inactive))
- NRIP1 (nuclear receptor interacting protein 1)
- CEMIP (cell migration inducing hyaluronidase 1)
- CUL4B (cullin 4B)
- GOLGA4 (golgin A4)
- FNIP1 (folliculin interacting protein 1)
- SMAD3 (SMAD family member 3)
- MBNL1 (muscleblind like splicing regulator 1)
- PRELID2 (PRELI domain containing 2)
- ITGA2 (integrin subunit alpha 2)
- GPRC5A (G protein-coupled receptor class C group 5 member A)
- RAI14 (retinoic acid induced 14)
- MBNL2 (muscleblind like splicing regulator 2)
- NFAT5 (nuclear factor of activated T cells 5)
- JMJD1C (jumonji domain containing 1C)
- OGA (O-GlcNAcase)
- DOCK5 (dedicator of cytokinesis 5)
- ADAMTS16 (ADAM metallopeptidase with thrombospondin type 1 motif 16)
- SLC5A3 (solute carrier family 5 member 3)
- ZNF292 (zinc finger protein 292)
- ANKRD33B (ankyrin repeat domain 33B)
- RIN2 (Ras and Rab interactor 2)
- DPYD (dihydropyrimidine dehydrogenase)
- ARFGEF2 (ARF guanine nucleotide exchange factor 2)
- CBFA2T2 (CBFA2/RUNX1 partner transcriptional co-repressor 2)
- SULF1 (sulfatase 1)
- NAV2 (neuron navigator 2)
- ASPH (aspartate beta-hydroxylase)
- SBF2 (SET binding factor 2)
- PSD3 (pleckstrin and Sec7 domain containing 3)
- CTNND1 (catenin delta 1)
- NCOA3 (nuclear receptor coactivator 3)
- CD55 (CD55 molecule (Cromer blood group))
- PGK1 (phosphoglycerate kinase 1)
- PHLDB2 (pleckstrin homology like domain family B member 2)
- AKAP13 (A-kinase anchoring protein 13)
- KDM6A (lysine demethylase 6A)
- OSMR (oncostatin M receptor)
- DHRS3 (dehydrogenase/reductase 3)
- AKAP9 (A-kinase anchoring protein 9)
- COG5 (component of oligomeric golgi complex 5)
- KIF16B (kinesin family member 16B)
- SPAG9 (sperm associated antigen 9)
- ARRDC3 (arrestin domain containing 3)
- PICALM (phosphatidylinositol binding clathrin assembly protein)
- PPFIBP1 (PPFIB scaffold protein 1)
- CAMK2D (calcium/calmodulin dependent protein kinase II delta)
- GRB10 (growth factor receptor bound protein 10)
- ARHGAP29 (Rho GTPase activating protein 29)
- KMT2C (lysine methyltransferase 2C)
- EXT1 (exostosin glycosyltransferase 1)
- DDX60L (DExD/H-box 60 like)
- ST3GAL6 (ST3 beta-galactoside alpha-2,3-sialyltransferase 6)
- NEK7 (NIMA related kinase 7)
- NR3C1 (nuclear receptor subfamily 3 group C member 1)
- KDM3A (lysine demethylase 3A)
- ARID4B (AT-rich interaction domain 4B)
- RLF (RLF zinc finger)
- RERE (arginine-glutamic acid dipeptide repeats)
- FOXP1 (forkhead box P1)
- HM13 (histocompatibility minor 13)
- LMO7 (LIM domain 7)
- BCL2L1 (BCL2 like 1)
- MINDY2 (MINDY lysine 48 deubiquitinase 2)
- SMG1 (SMG1 nonsense mediated mRNA decay associated PI3K related kinase)
- NIPBL (NIPBL cohesin loading factor)
- SUCO (SUN domain containing ossification factor)
- COPA (coat protein complex I subunit alpha)
- ARHGAP21 (Rho GTPase activating protein 21)
- METTL15 (methyltransferase 15, mitochondrial 12S rRNA N4-cytidine)
- STC1 (stanniocalcin 1)
- MARCHF6 (membrane associated ring-CH-type finger 6)
- SEC31A (SEC31 homolog A, COPII component)
- SMYD3 (SET and MYND domain containing 3)
- KDM7A (lysine demethylase 7A)
- ZC3HAV1 (zinc finger CCCH-type containing, antiviral 1)
- ZCCHC7 (zinc finger CCHC-type containing 7)
- BCAR3 (BCAR3 adaptor protein, NSP family member)
- MYO10 (myosin X)
- AOPEP (aminopeptidase O (putative))
- COPB1 (coat protein complex I subunit beta 1)
- HIVEP3 (HIVEP zinc finger 3)
- COG6 (component of oligomeric golgi complex 6)
- ANKHD1 (ankyrin repeat and KH domain containing 1)
